Dicer1 Retina conditional Knockout GSE55376
Mus musculus, Enrichr library RNA-Seq Disease Gene and Drug Signatures from GEO

Study: GSE55376
Set type: genes differentially expressed between conditions of a GEO RNA-seq study
Resource: http://www.ncbi.nlm.nih.gov/geo/

Up-regulated or higher (498):
Mlx Atp9a 2310009B15Rik Ap1ar Eif4a3 Def8 Mrpl20 Cdk19 Coro1b Tarm1 Clu Nudt9 Atp2a2 Sv2b Nckap1 Scrib Tmco1 Jmjd1c Zfp704 Mrpl9 Hivep1 Aldoa Nucleolin Chfr Etnk1
Rps6 Prom1 Eapp Sema7a Sag Gnat1 Plekhb1 Stk11 Prpf8 Rsrp1 Sdhaf1 Mtf1 Timm9 Cdkn1b Otx2 St7l Oaz1 Slc9a1 Med24 Pde6g Crx Birc6 Acot13 Cd164 Copg2
Stambp Ssx2ip Spry2 Ubxn6 Bbs5 Sec31a Wdr82 Ckb Rd3l Gm44715 Ing3 Ngfr Amfr Ctcfl Gramd1b Bltp2 Acsl1 BC034090 Zfp786 Mbtps1 Map1b Rpl13a Mc1r Cep350 Cux2
Ythdf2 Aamdc Grcc10 Atp6v0a1 Ppm1d Adnp Nipbl Snhg16 Mta2 Cdhr1 Uvrag Gpr137b Sugp2 Micu3 Susd3 Pomgnt1 Lpcat1 Pop1 Ppp6r1 Ankrd33b Egr1 Fkbp1a Myrip Tln2 Zfp956
Mcu Jund BC030499 Gatd1 Snx27 Slc39a14 Rnf113a1 Dusp8 Sem1 Dync1h1 Kat6a Rho Mat2a Synrg Smim10l1 Btf3l4 2810039B14Rik Phpt1 Arhgap32 Ctbs Nsf Nt5c3 Bpgm Arl6 Ddx41
Tmem184b Igsf9 H2ac19 Ubr5 Them6 Gm7340 Vmn1r4 Aff1 Dennd11 Slco4a1 Prcp Gm20715 Tmsb4x Kif21b Ndufv1 Tulp4 Cep85l Slc38a3 Ube2h Gm42785 Trrap Gfpt1 Pkm Mtmr2 Lats2
mt-Co2 Xkrx Neurod1 Dcaf11 Desi1 Slc16a1 Pygb Hmox2 Rpl13 Mrps24 Aebp2 B330016D10Rik Ccdc63 Ostc Ints6 Ier5 B4galt1 Arid4b Pla2g5 a Hk2 Gm38393 Vmp1 Gm5464 GM42688
Vps4a Bcl2l11 Dedd2 Lrrc8b Pex1 Inpp4a Brd2 Rfk Grk1 Ush2a Gm10275 Tpm3 Pde6a Crebbp Slc6a11 Sec61a1 Pgls Mtmr1 Rab3a Xaf1 Tapt1 Ndufs7 Tuba1b Sik2 Setd1a
Fubp1 Jmjd6 Rab11fip4 Csmd3 Rpl9 Snx5 Cnga1 Setbp1 Eif4a1 C2cd2l Zfp788 Phb2 Rabggtb Vgf Cplx3 Txndc5 Rps3 Ldha Tmem243 Hnrnpl Rnf4 Tspan18 Srek1 Gnao1 Cntnap1
Chchd6 Gm10382 Ash2l Lrit2 Tpra1 Antxr2 Mindy1 Stxbp1 Ybx1 Cd46 Gosr1 Rtbdn Bag4 Pxn Fsd1l Aldh9a1 Macf1 Wdr5 Pfn1 Jkamp Msl2 Rps8 Kdm2a Szrd1 2410002F23Rik
H3c7 Glmn Raf1 Uqcc3 Abraxas2 Esrrb Mbtps2 Lars2 Ap1g1 Ddx24 Zzz3 Snrpb Brwd1 Ank2 Pcsk7 Eef1a1 2510009E07Rik Dop1a Rplp1 Ddx5 Slc20a1 Pltp Tlcd1 Napa Ap2a2
Tnpo2 Lrch3 Fam53c Leng8 Bola2 Orc4 Dchs1 Ahcyl1 Rassf1 Vldlr Tceanc2 Dennd5b Sra1 Vwa1 Nop58 Bbs7 Degs1 Atrip Itm2c Rpe Eif4g2 Actr8 Zfp574 Golga5 Fbxl12
Mtcl3 Hectd4 Pih1d2 Qars1 Nr6a1 Disp2 Ankrd24 Prrc2b Prph2 Rtl1 Snrnp200 Ppp2r5a Vat1 Ip6k1 Plch2 Gm42669 Phykpl Lamtor3 Cited2 Xiap Dnajc16 Polr3a F8a Atp5f1b Lbr
Srrm3 H2ac25 H2az1 Tia1 Hmgn1 Apba3 Rnf225 Mycn Tkt Mlf2 Ntm Pls3 Gtf2a1 Trim2 Slc38a6 Pdia3 Rgs8 Eef2 Cep250 Hdac1 Myo5a Ndel1 Abca4 Ssr1 Emc7
Ints6l Rpl10 Eed Dlg4 Eif2b5 Ptprs Nucb2 Rcan3 Fbxo9 Dld Osbpl8 mt-Nd1 Alg10 Zfp622 Morc3 Trmt1l Iqcg Calr Aldh3a2 Zfp354c Rps11 Thrb Ubr2 Mtrnr2l7 Appbp2
Kif24 Nxf1 Pcmtd2 Mfn2 Ptcd1 Acap2 Caskin2 C8g Cic Nudt3 Akr1a1 GM29236 Nap1l1 Rbm42 Phlpp2 Hspa8 Tuba1a Kif1b Zmat3 Ep400 Ociad1 Lipe Alg1 Tbc1d30 Prdm11
Ckap5 Hmx1 mt-Co3 Igflr1 Dctn5 Gm8797 Szt2 GM21833 Psip1 Zfp9 Sgms1 Zswim6 Smg6 Snrk Hnrnpk Nr1d1 Pecam1 Eif4a2 Tmbim1 Cox5b Ric8a Ivd Clstn1 Srebf1 Pym1
Mylip Tns3 Wdr6 Cpeb3 Frmd4a Dpysl2 Klhl18 Bcorl1 Ptbp1 Kank3 Mvd Msi1 Sh3yl1 Macrod2 Znhit3 Lrrc24 Fam193a Dynll2 Tnfaip3 Ogdh Ank3 Nploc4 mt-Nd3 Creb1 Fyco1
Faim Snip1 Prr14 Ypel1 Mkrn1 Rmnd5a Tmed10 Nim1k Nebl Plxna1 Bdnf Slc3a2 Acp2 Ap2a1 Plcd3 Birc2 Acvr2a Trip11 Crtc3 Cdk5r1 Arid5a Mettl3 Kdm7a Glis3 Ncapd3
Ddx39b Ppfia1 Rpl12 Ralgps2 Myh9 Klc2 Ppan Cryaa Usp1 Slc35e2 Herc1 Sgk1 Arhgap24 Grk4 Gm28437 Arl4d Ccdc163 Mtcl1 Crocc Rpl7a Phyh Mef2d Gpr179

Down-regulated or lower (499):
2610005L07Rik, 2610021A01Rik, Dnaaf9, 4930426L09Rik, 4930507D05Rik, 4933406P04Rik, 5830417I10Rik, Washc4, Aarsd1, Abcd1, Abhd14a, Abhd18, Actn4, Adck2, Adcy5, Add1, Adgrb1, Adpgk, Aff4, Ago2, Agpat5, Alas1, Aldoc, Alkbh5, Amd-ps3,
Amn1, Anapc13, Ank, Ankhd1, Anks3, Arfgap2, Arfip2, Arfrp1, Arhgap1, Arhgef10l, Arhgef18, Arhgef2, Arl4a, Atg4d, Atp1a1, Atp1b3, Atp5f1c, Atp5f1d, Atp5mf, Atp8a1, Atxn2, Atxn7l1, B4galt6, Samtor, BC005537,
Bcl2l13, Bpnt2, Brpf1, Brsk1, Bub3, C730034F03Rik, Cacul1, Cand2, Casp3, Cbx8, Cd151, Cd59a, Cdkn2c, Cds2, Celf1, Cep97, Chmp3, Cilk1, Clcn7, Cltc, Cnksr3, Cog4, Col25a1, Col3a1, Col4a1,
Cox8a, Cpox, Crbn, Crebzf, Creld2, Crtc1, Crygn, Crygs, Ctr9, Ctsd, Ctsf, Cyb5a, Cyb5d2, Cyb5r4, Cyp4f17, D030056L22Rik, Nopchap1, D16Ertd472e, Zfp267, Dcp1a, Ddah1, Ddit3, Ddx20, Deaf1, Dennd10,
Dennd1b, Dennd2c, Depdc5, Dgcr8, Dnajb4, Dnajc10, Dnajc11, Dnajc24, Dpf2, Dusp3, Dync2h1, Dynll1, Dynlt2b, E030037K01Rik, Eea1, Efcab14, Eif3e, Eif3g, Eif3m, Epb41l5, Ercc6l2, Eri3, Ermp1, Erp29, Etfrf1,
Evi5l, Faap100, Fam161a, Tbrg4, Fbxl5, Fbxo27, Fhod3, Fmn1, Fmo1, Fos, Frmd8, Fry, Ftl1, Gabrb3, Galnt10, Galnt17, Ganc, Gapdh, Gbf1, Ggps1, Gk5, Glb1l, Glul, Gm12258, Rpl10a-ps4,
Gm14434, Gm16558, Gm17131, Gm28661, GM42742, Gm42927, Gm45038, Gm7442, Gngt1, Gpx4, Grb2, Grhl1, Grk5, Guca1a, Gucy1a2, H1f2, H2-T22, H3c6, H4c1, Hagh, Hectd1, Herpud1, Hes6, Hes7, Hif1a,
H2ac18, H3c13, H2bc26, Hltf, Hmgb1, Hmgb2, Hmgn2, Ier2, Ift57, Inka2, Inpp5e, Insm1, Insr, Ints3, Ints5, Ip6k2, Irf2bpl, Iscu, Jmjd4, Kcnk3, Kdm3a, Kdm4a, Kdm5a, Kdm5c, Khdrbs1,
Kif1a, Klc1, Klc3, Lama5, Lamc1, Lamp2, Lancl2, Lekr1, Leo1, Lgmn, Limch1, Limk2, Lingo4, Lmln, Lnx2, Lonp2, Lpcat3, Lrig2, Lrit3, Lrp1b, Lsamp, Lsg1, Lta4h, Lypla1, Maml3,
Man1b1, Man2a2, Man2b1, Map1lc3b, Map2k4, Map7, Mapre2, Mark2, Mbnl1, Mdh2, Mettl5, Mgarp, Mkln1, Mknk2, Mmd, Mocs2, Mocs3, Mrpl28, Mrpl3, Mrpl48, mt-Cytb, mt-Nd2, mt-Nd4, mt-Nd5, Myo6,
N4bp2l2, Nav2, Nbea, Ncald, Ncapd2, Ncbp2, Ncdn, Ncoa5, Ndufaf5, Ndufb2, Nedd4l, Nek6, Nf1, Nfe2l1, Nfkb2, Nfkbia, Nhlrc2, Nme6, Noct, Nop56, Nphp4, Nras, Nrf1, Nsd3, Ntrk2,
Nup160, Odc1, Odf2l, Omg, Otub1, Pacs1, Pard6a, Pcdh7, Pdc, Pdlim7, Pdp2, Pex12, Pex14, Pfkp, Pgap1, Phactr1, Phf14, Phf8, Pi4kb, Pigm, Pik3c2a, Pik3ip1, Pikfyve, Pip4p1, Pisd-ps2,
Plat, Plec, Plekhh2, Plpp1, Pmepa1, Polr2i, Pom121, Pphln1, Ppia, Ppp1ca, Ppp3ca, Prkaca, Prkar1a, Prmt5, Prodh, Prox1, Prrc2a, Psmd7, Ptcd3, Pten, Ptp4a1, Pwwp3b, Rab3gap1, Rack1, Rad54l2,
Ralbp1, Ralgapb, Ralgps1, Ranbp2, Rasal2, Rcor3, Rcvrn, Reep5, Reln, Retreg3, Rnd3, Rnf10, Rnf103, Rnf144b, Rnf146, Rnf187, Rnf31, Rom1, Rp1l1, Rpgrip1, Rpl32, Rpl36a, Rpl7, Rplp2, Rps14,
Rps17, Rps2, Rps7, Rsbn1l, Rsrc2, Rufy2, Rusc1, Samd10, Sbk1, Scamp1, Scarb2, Sco1, Scp2, Sdc2, Sec22c, Sec24a, Serinc3, Serpini1, Sesn2, Sgpp2, Sirt1, Skida1, Slain2, Slc12a5, Slc19a2,
Slc22a5, Slc31a2, Slc4a1ap, Slc4a7, Slc4a8, Slit2, Slmap, Slx4ip, Snapc3, Snrnp40, Snta1, Sod1, Sparc, Spns2, Sppl2a, Srp54a, Srsf11, Srsf5, Ssbp4, St3gal2, Stard7, Stim1, Strn3, Stt3a, Stx3,
Stx5a, Stxbp5l, Sub1, Synpr, Tada3, Tardbp, Tasor2, Tbk1, Tbp, Tet3, Tex264, Timm10, Timm23, Timp2, Tmem106c, Tmem164, Tmem242, Tmem38b, Tmem87a, Tmub2, Tnrc18, Top1, Top2b, Top3a, Tpi1,
Tppp3, Trafd1, Trak2, Trmt112, Trmu, Tsen34, Tspan33, Ttc19, Ttll3, Ttn, Ttr, Tuba4a, Tubb5, Tyw5, U2af1, Uba2, Ubb, Ube2k, Ube2n, Ube4b, Ubl5, Ubn2, Ubr3, Ubxn2a, Uevld,
Unc13c, Unk, Usp36, Usp4, Usp47, Utp18, Vamp4, Vcp, Vkorc1, Vps13b, Vps72, Wasf3, Wbp4, Wdfy1, Wdr1, Wdr33, Wdtc1, Wnk2, Wnt3, Wtap, Xab2, Xpo6, Xpo7, Yipf3, Ywhae,
Ywhaq, Zbtb38, Zbtb4, Zc3h6, Zdhhc14, Zfand1, Zfand5, Zfas1, Zfhx2, Zfp101, Zbtb35, Zfp169, Zfp41, Zfp532, Zfp536, Zfp654, Zfp770, Zfp91, Zfp943, Zmiz1, Zfp260, Zfp740, Zranb2, Zxdc
